CPC006 LOVO 6H-BRD-K15563106-177.6
Homo sapiens, Enrichr library LINCS L1000 Chem Pert

Set type: genes differentially expressed after treatment with a drug or compound
Resource: https://clue.io/

Up-regulated or higher (92):
- CREB3L1 (cAMP responsive element binding protein 3 like 1)
- KIRREL1 (kirre like nephrin family adhesion molecule 1)
- DDB2 (damage specific DNA binding protein 2)
- CIB2 (calcium and integrin binding family member 2)
- ARPC2 (actin related protein 2/3 complex subunit 2)
- PHKB (phosphorylase kinase regulatory subunit beta)
- ATP6V1E1 (ATPase H+ transporting V1 subunit E1)
- AP1M2 (adaptor related protein complex 1 subunit mu 2)
- CLN8 (CLN8 transmembrane ER and ERGIC protein)
- HLF (HLF transcription factor, PAR bZIP family member)
- KIAA0753 (KIAA0753)
- TMED10 (transmembrane p24 trafficking protein 10)
- ADRA2A (adrenoceptor alpha 2A)
- ATP5F1D (ATP synthase F1 subunit delta)
- IDH3A (isocitrate dehydrogenase (NAD(+)) 3 catalytic subunit alpha)
- CAPN6 (calpain 6)
- RHOV (ras homolog family member V)
- ABCA1 (ATP binding cassette subfamily A member 1)
- ALDH18A1 (aldehyde dehydrogenase 18 family member A1)
- PYGL (glycogen phosphorylase L)
- HACD3 (3-hydroxyacyl-CoA dehydratase 3)
- ATP2B1 (ATPase plasma membrane Ca2+ transporting 1)
- XPNPEP2 (X-prolyl aminopeptidase 2)
- ASRGL1 (asparaginase and isoaspartyl peptidase 1)
- ATXN10 (ataxin 10)
- ASCL2 (achaete-scute family bHLH transcription factor 2)
- HERC6 (HECT and RLD domain containing E3 ubiquitin protein ligase family member 6)
- TCERG1 (transcription elongation regulator 1)
- AFF1 (ALF transcription elongation factor 1)
- ATG9A (autophagy related 9A)
- ADH5 (alcohol dehydrogenase 5 (class III), chi polypeptide)
- ARID4B (AT-rich interaction domain 4B)
- COCH (cochlin)
- AQP4 (aquaporin 4)
- BNC2 (basonuclin zinc finger protein 2)
- ANP32A (acidic nuclear phosphoprotein 32 family member A)
- HEBP1 (heme binding protein 1)
- JUN (Jun proto-oncogene, AP-1 transcription factor subunit)
- GOLPH3L (golgi phosphoprotein 3 like)
- SKP1 (S-phase kinase associated protein 1)
- ATXN2L (ataxin 2 like)
- SMC1A (structural maintenance of chromosomes 1A)
- EPHA7 (EPH receptor A7)
- LAMA2 (laminin subunit alpha 2)
- DNTTIP2 (deoxynucleotidyltransferase terminal interacting protein 2)
- SHB (SH2 domain containing adaptor protein B)
- DNAI2 (dynein axonemal intermediate chain 2)
- CCL25 (C-C motif chemokine ligand 25)
- ITGB4 (integrin subunit beta 4)
- CCHCR1 (coiled-coil alpha-helical rod protein 1)
- EMC7 (ER membrane protein complex subunit 7)
- CLDN7 (claudin 7)
- CMAS (cytidine monophosphate N-acetylneuraminic acid synthetase)
- LSM14A (LSM14A mRNA processing body assembly factor)
- HLTF (helicase like transcription factor)
- NOS3 (nitric oxide synthase 3)
- STX1A (syntaxin 1A)
- CORT (cortistatin)
- PTPRO (protein tyrosine phosphatase receptor type O)
- P2RY14 (purinergic receptor P2Y14)
- ETV3 (ETS variant transcription factor 3)
- EIF4B (eukaryotic translation initiation factor 4B)
- DNASE1L1 (deoxyribonuclease 1 like 1)
- DCAF10 (DDB1 and CUL4 associated factor 10)
- EDA (ectodysplasin A)
- KBTBD2 (kelch repeat and BTB domain containing 2)
- DPY19L4 (dpy-19 like 4)
- ABCA5 (ATP binding cassette subfamily A member 5)
- NPAS2 (neuronal PAS domain protein 2)
- EIF1AX (eukaryotic translation initiation factor 1A X-linked)
- ARPP19 (cAMP regulated phosphoprotein 19)
- FAM13B (family with sequence similarity 13 member B)
- CEBPD (CCAAT enhancer binding protein delta)
- NALF2 (NALCN channel auxiliary factor 2)
- STAMBP (STAM binding protein)
- APEH (acylaminoacyl-peptide hydrolase)
- XYLB (xylulokinase)
- GZMA (granzyme A)
- AOX1 (aldehyde oxidase 1)
- HNRNPA3 (heterogeneous nuclear ribonucleoprotein A3)
- CDC40 (cell division cycle 40)
- NUP160 (nucleoporin 160)
- C5 (complement C5)
- DR1 (down-regulator of transcription 1)
- SZRD1 (SUZ RNA binding domain containing 1)
- CA14 (carbonic anhydrase 14)
- RBCK1 (RANBP2-type and C3HC4-type zinc finger containing 1)
- RAC2 (Rac family small GTPase 2)
- AAK1 (AP2 associated kinase 1)
- CHRD (chordin)
- FBXL12 (F-box and leucine rich repeat protein 12)
- CBLL1 (Cbl proto-oncogene like 1)

Down-regulated or lower (72):
AAGAB, ACTB, ADCY1, ADD3, AICDA, ALDH3B1, ALDH4A1, ALDH9A1, ALDOA, ALOX5, AMIGO2, ARHGAP25, ARHGDIB, ARID3B, ARL6IP1, ATP5MJ, ATP8B4, BAD, BZW1, CADM4, CAPNS1, CCND3, CCT8L2, CCZ1, CD7,
CDKN2A, CEBPB, CELF2, CENPC, CEP97, CES3, CHD3, CNIH1, CNOT6, COL4A6, CTTN, CUL9, DAG1, DAXX, DBI, DEGS1, DENND3, DNAJC1, DSN1, DSP, EGFR, ELK4, EML3, FERMT2, FTSJ1,
GAL, GPAA1, HCG4, HFE, HRH4, HROB, IFNA14, IQGAP1, KIFBP, KLHL21, LDAH, MPP3, MTCL1, NGRN, NRG1, OXCT1, PCM1, RALB, SGF29, SLC35F6, STAT5B, ZNF862
